Organism: Homo sapiens
Source: Enrichr library Drug Perturbations from GEO 2014 (part 1 of 2)
Set type: genes differentially expressed after treatment with a drug or compound
Resource: http://www.ncbi.nlm.nih.gov/geo/

Up-regulated or higher (3771):
STK38L ADAMTSL1 SDHD CTSLP8 SRPK1 TMBIM6 ANKRD49 CLDN12 HMGN3 GADD45B ECHS1 ARL6IP6 ATP5F1C PPP2R5A SYAP1 RPS6KA2 ADAMTS2 SYNE1 MRPL23 MRPS34 AI936034 IMP4 OCIAD2 CALR S100A11
MEG3 BECN1 CAPG MDH1 MFSD11 ADAM9 ZNHIT6 NEDD9 FKBP5 NLRC5 NUF2 MRPL27 BST1 MBOAT1 ZCCHC24 DEPDC1B SNRPC COMMD8 MAP3K5 BC030617 STN1 IQGAP1 MRE11 MARCHF7 LOXL3
NEK9 MNS1 THAP9-AS1 PGAP6 TMEM14B AA928542 SNRPG SDHA FANCL NEDD1 RUMY1 PSMB10 DTX3L MICOS13 RPS15 GSTM1 S100A3 CTBP1 BPNT2 VPS33B FKBP7 COXFA4 SRGAP1 MAPK1 LSS
DDAH2 EEF1E1 COPS5 IMMT CASP3 UFM1 PDE4B INHBC BAZ1A LOC100506941 ACAT1 APBB2 HEXB COL3A1 SUSD1 MICU2 WDR70 CARD8-AS1 ZC3HAV1 IFITM3 UBE2NL EPSTI1 QNG1 PLAT TNIP2
TOMM6 C1R CEP15 COPS7A COL12A1 ATP6V1C1 ANXA5 EMG1 SORL1 CNIH4 NUCB1 HCFC2 RNF220 TMEM60 LRBA MAP3K7CL NDUFB7 MGARP RRP7A PHF19 RC3H2 ECD TTK MTDH EMP3
RNF24 MAGEF1 DYNLT5 CDIPT APPL2 TCF19 IRF2BPL STEAP1 FTO NDE1 POP4 PDIA3 PBK FANCG ELP6 SMDT1 RASA3 HMGA2 YWHAH CDC14B POC1B FARS2 NRN1 SWAP70 PLA2G15
CCNB1 FRMD4A H3-3B ATOX1 PALMD B3GALT6 AURKA TAGLN2 RCC1 NME1 PRPF18 ZDHHC2 DLGAP5 DAP QTRT2 ZNF436 FAM219B BMAL2 HIBCH MAPRE2 UHRF1 PDP1 DYRK4 LCMT2 SRRT
CBR3 GSTM4 TTL UTP25 CSTF3 PSMD2 YBX1 TMEM126A SLC30A4 FKBP9 HMGCL TIAL1 SNRNP25 MYL6 UNC119B CKAP5 NFYC HSD17B12 RHEB ZFAND5 RPL36AL FAM3C ATP5MG TAPBPL SLC25A5
TSPYL4 EMC4 ACVR1B DNAJB11 LIN9 RAB2A AP5S1 ZNF641 DENND1B FAM21D SPC25 DHRS12 PPCS CARS1 JMJD1C ISY1 ITPR3 HIF1A RPL7 PIN4 NUBP1 UQCC2 POP7 PSMC6 LINC00623
LPXN SUMO4 CIMAP1A HIGD1A ELK3 SLC25A33 PGP C1orf122 RPL38 SNHG6 UBE2C S100A13 MAZ NDUFB8 FOCAD RECK FEN1 MECR STX4 ATF3 CCDC97 KMT2B ZDHHC6 PDGFRA CRNDE
ATE1 ADSS2 HMCN1 BC037833 BRD8 SRPX GBA1LP ARHGEF18 FLOT1 GASK1B CNRIP1 TRIM21 COMMD3 CTNS PNN PHYKPL SLC50A1 CCT6A AA706790 RRM2 PYM1 PMVK CDCA8 UBE2E3 MAP3K20
FKBP10 PPP1R7 ACACA CGGBP1 RPL10A RAB10 ZWILCH PRMT2 TAF2 GMNN FAM76A PNPT1 USP53 CNOT2 UBE3B ANO10 OFD1 DRAM1 EEF2K SLC35A1 PRELID3B CKS1B 239336_AT HIC1 TRIM25
SOCS3 EIF5A SCMH1 AKAP13 RAD17 FADS1 COL16A1 LYRM2 GTSE1 TFDP2 LRRC14 AGK CRABP2 PI4KB SLC1A3 PSMD6 FERRY3 TREX1 C15orf61 PDXK EXOSC3 LAMA2 PPP1R35 MAGEH1 PNP
FGF7P3 YIF1A LOC100129034 NECAP2 C1orf21 ATF7 FUNDC2 MAPKBP1 GPNMB RPS7 AA724134 NOLC1 NEIL3 ATP11B PPIL3 RBBP7 IPO8 TMSB15A SUCLA2 FH CEP85 ASH2L ANKH PPIL1 LOC100129502
ZNF783 HS3ST3A1 CTSB HMGB1 ADM TFAP2C HOXB2 STK24 NOL11 ACTBP9 SMIM12 POLR3H NPM1 ACAA1 NUP88 IFIT3 SNRPD1 EGLN2 ATXN7L3 SAC3D1 GDE1 RNASET2 TWIST1 IDH3A COX7C
LEPROTL1 B4GALT5 TIMCC GAB1 DPP4 FASN CCNA2 OGDH GNL3 HAS2 MID1IP1 MICOS10 GMDS SKIC8 CNTN3 ZFP91 WDR3 XIAP NELFCD AGA GSN LSM10 SIVA1 LAMB1 METTL21A
MAPK14 CRIPT RCBTB2 229479_AT SELENOW TSPAN4 AIMP2 DAZAP2 GRB10 WDR37 CARD10 COX7A1 ANGPTL1 CPNE1 HINT2 HTATSF1 WDR12 E2F8 SNAPC5 TMBIM4 WASHC2A ELOVL6 UNG GON7 RRP1B
TCF12 TMEM65 CAPZA2 RFLNB AI141861 ACTR1B HECTD3 HYI WASHC5 PDE4DIP DPT XRCC5 ABRAXAS1 LAPTM4B MCM2 FKBP14 PSMG1 RNF168 VPS45 ARL2BP SPTBN1 SYS1-DBNDD2 RRP36 PTRH2 PTBP3
TRAPPC4 CDK7 NEK6 SIX5 CMTR1 ETV5 PTMA CCDC59 PUS1 ZNF106 SKA3 BTG3 HNRNPD SUMO3 CTHRC1 TOMM40 CSTF2 DLD CCDC13 RFC3 PRKAG1 B9D1 TPMT MTR ALDH9A1
COG5 N20927 APOL3 VIM CCT5 OIP5-AS1 GFM1 PSMB8 STAT3 CHPF MTMR9LP ZDHHC16 IQCJ-SCHIP1 TAP2 SRM MTCH2 KRTCAP2 THY1 MPC1 CDK5RAP3 COPS9 PHF5A VPS37C B4GALT1 ST6GALNAC5
YWHAE NAGK OPTN HUWE1 WNT2 IFI27L2 NGRN UBA7 NDC80 CENPB STAMBPL1 ARHGEF40 ARFRP1 C1orf216 TMEM119 RNF115 CDYL LOC100505759 SCP2 SLC25A40 KPNB1 DERL1 OPRD1 CCDC91 CD81
TRIP13 SRSF3 WIPI1 HPRT1 MGMT GTF2IRD2 MATR3 ACTR8 QARS POLR1B IFIT1 PJA1 HUNK CDKN2AIP PSMC3 EIF4E2 WBP1L XBP1 MIS18A UBTD2 AGL FABP5 GEMIN2 FBXO4 TPGS2
217499_X_AT ORMDL3 NDUFB9 NNMT ARPC1B PPIF LOC150776 SLC20A1 WDR81 MPHOSPH6 VWA8 PSMB6 ATIC TCHP FANCI BABAM1 PMAIP1 SCFD2 KLHL20 TIMM9 TUBB4B DNM1 PLAGL1 ANKRD9 SLC39A13
MGLL PSMD12 RPS23 ETV3 ARHGAP29 DHCR24 PLAU GALK2 EMILIN1 UBLCP1 ACOT9 TM4SF1 EIF3A CYC1 NLRX1 GM2A PLAUR MFAP5 MARVELD1 LARS1 AGPAT3 IMPACT ANAPC1 DHX29 SLC71A2
POP5 MX1 MAP3K8 WLS NANP H1-10 FDPS MFAP2 MPHOSPH9 B3GAT3 COL1A2 TLK1 NEMP1 STK38 NAP1L5 HAUS1 ZBTB38 OPHN1 QPRT DLEU2 NDC1 LOC100128178 DICER1 KPNA1 REEP4
CCDC186 SDHC CC2D2A EIF2S1 ARHGAP28 SRI PEG10 POLD3 EPRS1 WDR43 SNX17 ATF4 TTLL12 IKBIP HMGB2 NUP85 VPS8 LOC399491 NTAN1 HRH1 CSF1 PTGFR MDH2 TMED3 COL6A1
ATP8B1 BUB3 NDNF TXNDC9 CHAMP1 WSB2 GNPAT LYPLA2 HNRNPK GLUL CTSL HNRNPH2 COMMD5 FUCA2 STK17B HNRNPUL2 ELF1 GPSM3 MCUB NT5C2 GBP3 COQ2 JUN TCEAL1 EVA1B
CBR4 ZNF423 TMEM80 LIN52 AW290940 IFIH1 SFRP2 CIAO2A PENK SPECC1L RANGAP1 COMMD4 PSPH AKR1A1 SUMF2 CAND2 TMEM214 INHBA DNAJC19 CDC6 TTC8 235759_AT USP32P2 POLR3B MRPS16
ALG3 RABIF INPP5F UPF3A RAB27A COX6A1 CTCF ARHGEF3 RBM39 C5orf34 PIF1 SREBF1 ATP5MK FOSL1 TP53 ARGLU1 ARID4B SCLT1 NAV2 NDUFC1 BRI3 CYBC1 MRPL30 GOLT1B MLH1
NAA38 SEPTIN6 NFKBIA SLC43A3 PUM3 GALNT1 MICB TOP2A TAX1BP3 SAMD9 GLT8D1 GSTK1 BRMS1L PPP1R15A NDST2 VDR CEBPG PSME1 MR1 LYSMD3 ABCC4 NBPF10 TSPAN13 MRPS18C MRPL51
C1GALT1 LDLR CLCN6 MYBL1 IFI6 ANAPC10 NMD3 PEX39 JCAD TMT1A MRPL48 ST14 CENPH SNRPE RRM1 GTF2H2 RIDA RFC4 ARPP19 OBSL1 ATP5MC1 BUD23 GPHRB AMPH PRORP
RPL39L SOAT1 FBF1 NMRK1 TBL1XR1 TSEN15 AA780365 AF113008 AW139171 LOC654342 ANAPC15 VANGL1 DDIAS BOLA2B DLAT PSPC1 ANTKMT NOL7 VPS16 SGO2 RNH1 LRRC59 RPL39 TIMM17A C19orf53
ZCCHC8 GLIS2 NIPAL2 MTREX NUP50 NUP35 ETF1 TRIM22 KNL1 RFX2 RCAN2 LOC729852 NFATC2IP PYROXD2 CKS2 RLIG1 FOLR1 MCM5 CENPO PKD2 BE865517 PYGL PFN1 PDIA6 SNRPA1
MANEA LMAN1 FMNL2 CISD1 IFNGR2 CYB561 RIC1 CNPY2 MBNL1 TARDBP TXNDC15 TGS1 AA489041 MARCHF2 TMSB4XP8 PPIH RARS1 CRLS1 PTTG3P ELOVL4 EPS8 POLR2K EHD4 THSD4 CENPA
AP2B1 TIMP2 NDUFA5 NOTCH2NLA LARP7 METRNL SPAG5 BLOC1S2 BACC1 PQBP1 MESD VRK3 POLE4 PATL1 EBF3 PIK3R3 ERGIC2 ERI3 CCAR1 DYNC1LI1 HSD17B4 BPTF COPS3 TRPM7 OSTC
CASP2 SDR39U1 UROS DNAJC8 HSPBAP1 ENSA SPON2 YWHAB RFC5 HNRNPL SLC37A3 CACYBP RPL30 UGCG VEZT CENPM IL32 APH1A DTYMK MRPS7 ATP5F1A NREP TPR NEURL1B LRPPRC
ADK EPC2 PGRMC1 CXCL12 NT5DC1 LOXL4 C1orf54 MED21 CNN3 PLSCR4 BF968097 WASHC4 PPM1B TMTC4 SDC1 METTL13 SLC25A25 NGF ACADM UBA1 RB1 CCDC25 CYREN SKP2 ANXA11
CIB1 DNAJC1 GSTM2 KIF20B GUSB SMARCD1 NNT DNMT3A OGN ZFAND1 METTL3 TAPBP GSTO1 IER5 WWC2 CDADC1 CDK4 CDH6 LARP6 COA6 MTFR1 SSRP1 TSC1 TCAF1 RFXAP
GBP1 CHST14 PSMD9 CYB5R3 VPS13C AHNAK2 MYC YEATS4 LRRFIP1 SERPING1 MAN1A1 GGCT MUM1 ARPC3 NEK2 RBM15 TSLIG3B MID2 KIT TMEM147 ENY2 WTAP HSD17B14 CIAPIN1 CLCN7
ELP2 HGH1 RNLS SPPL2A NOAZFP PFDN1 FNDC3A SLC61A1 CKAP2 TCEAL9 IRAK1 DNTTIP2 SERTAD4-AS1 PPIP5K2 STAG1 AK024680 TUBA1C MCEE NDUFB2 SLC25A43 PCOLCE2 KIF11 UBP1 TBC1D12 SKA1
HPS3 SLC16A7 TRIM39-RPP21 RPS11 SELENOF TDP2 NMT1 LOC550643 SEC31B DCTPP1 ENPP2 NDUFB1 SERF1B HARS1 TMX3 FAM241A PPP1CA CDC5L DNAJC13 TLR4 SLC39A6 CLDN11 DOLPP1 KATNBL1 FDX1
DIDO1 POGLUT2 SAT2 MED7 GADD45A ZNRD2 GTPBP6 MOXD1 TANGO6 TRMT112 UQCRFS1 RPL27 RAB28 RABGAP1L RUVBL2 EGFR WDR77 STAG2 GSTP1 PTS GTF3A VAMP4 TMEM267 RNASE3 NAT10
CCT2 RUNX1T1 MT-ATP6 RAC1 TAF9B ADAMTS13 ATP6V1G1 PHLDA2 IL10RB UBE2D1 ATP2A2 ITGA4 MRPL50 FN1 GLRX5 COMMD9 AI740796 ARMC9 STXBP3 KIAA1143 RPL13 SEH1L LAMP1 DSCC1 ITGB3BP
NOP56 CDC26 UBR7 ABHD3 NUCB2 235657_AT KLHL22 C2CD5 SLC17A5 C1QTNF3 CRIP1 CREBZF OGT METTL2A MPST IL1R1 MRPL45 DONSON ATP6V1B2 SLC25A28 FBN2 SEC61B BCCIP TMEM165 BDH2
MT1F RAB18 RNF34 HYPK CUL7 H1-0 PHF6 NRAS CZIB TIA1 H2AJ ARMCX1 LGALS3 SASH1 MRPS31 TYMS IFIT2 CENPI PKD1P1 PLXNA1 PMP22 PTP4A1 HAPLN1 FBXL14 FLCN
BHMT2 RPL12 DTL PSMG2 VDAC3 AIDA OLFML2B SQOR STARD13 UTP6 PYCR2 POLR2H MRPL9 PUF60 MAGI2-AS3 NUAK1 HMGCS1 HELLS ZNF512 UBE2L3 ALKBH7 ICMT SLC35G2 RIGI BCKDHB
MRPL53 RUFY1 CMAHP RGCC MAP3K13 TBCK COPRS ANXA2P2 IFRD2 CPM UBE2D3 TRIM27 SPCS3 ADD3 SNAP47 KATNIP CDK2 TTC31 RCN3 MT1H EPR1 CDT1 APCDD1 PWP1 TNFAIP2
RNF11 PPP1CC KCNK2 PANX1 MACROH2A1 PSRC1 TMEM135 GPX7 DKK2 POLR2L ATG3 POLR2C RIPOR3 CCL2 AW207243 UQCR11 BAZ2B XAF1 TUBA3C SLC5A3 DHX33 CCDC80 ME2 GUCY1B1 YES1
WIPF1 CAPNS1 GNL2 EWSR1 MTG1 CHSY3 PANK2 PTTG1 MRPL38 CLN3 RPL35 MRFAP1 ALDH3B1 PNPO TTC1 GLA CAPZA1 CMTR2 C2orf69 TBC1D2 PTCD3 PIP4K2B KCTD9 KAT2B HJURP
PLOD3 ARL4C PHACTR3 DLST ATP5IF1 SDF2 SLC7A1 NUDT21 DHX9 NTAQ1 TRAPPC3 MTIF3 PI4K2B GDI2 EIF2B1 GCSHP5 UQCRC2 ATP5PD KLHL9 C4orf46 THYN1 ACOT13 HNRNPR CDKN1B PTX3
DPYSL3 AKR1C2 SNX8 DNMT1 DIAPH1 RGMA TRIOBP C18orf54 KLF9 TCF4 SACM1L ARHGAP22 GGACT UQCRQ UBE2N PHLDA1 SEMA3C RUSC1 TMEM14C DDX19A CAVIN3 PALLD CFLAR BZW1 SUPT7L
ELP1 MVB12A GINS1 CDCA7 RILPL2 PACS2 WWTR1 GOT1 TTC9C ADO PRDX5 TRAF3IP2 PARVA COX16 LOC100507254 SHISA5 CIBAR1 B3GALT2 MAP3K4 POLR1G RIC8A VPS11 TMEM248 PTRHD1 RBBP4
CCN4 FGFR1 PARP9 TAF6 NAPA MED11 HCFC1R1 MAGI2 UBALD2 SLC71A3P EZH2 ZFP36L2 ARHGAP19 SMC4 EIF1B NAB1 SORT1 ARL8B CLEC11A XPO1 DDOST ITPA MICAL2 BORCS8 SF3B4
EP300 UBA6 SRP72 PIP5K1A SRFBP1 SLC30A5 NIN HNRNPM NDUFV1 MTERF3 ZNF738 VSIG10 FBXO38 RGMB RAD51 COL7A1 GAR1 ZFP36L1 MAGED1 KIF14 DNAJC10 OGFRL1 YKT6 NTM TIMM10
TGFB3 LMNB2 FYN APOBEC3B SLC25A13 CENPU GNAI3 ZFHX3 USP10 UPP1 AK024528 SAT1 USP13 NSF BCAP29 TIPRL SS18L2 HNRNPA3 CPSF3 DNAJC24 SLC25A46 TBC1D7 PI4K2A FAM120A SLFN11
208347_AT OMD NCKAP1 TRAM1 AK097628 RCC1L CDK2AP1 DPH3 FZD2 HSD3B7 ALAD EEIG2 ECHDC1 DCAF13 NCOA7 FGD6 NFKB1 EXTL2 CNPY3 AACS RAB7A MT2A BCL2L12 SIGMAR1 PAFAH1B2
ARHGDIA NDUFS7 ICAM1 PLP2 EXOC1 PTPN18 SYTL2 DPY30 RNF138 LSG1 CTCFL CUEDC1 CCT3 TUBG1 DPAGT1 HOMER3 TMEM14A RBM14 EME1 CMTM3 AKAP12 ZNF367 TXNIP KRT10 MAP4K4
PSIP1 LIG1 PIGW GEM ARMCX3 DGLUCY ACSL3 OAS3 FNDC1 CHKB RACK1 EXOSC1 CD248 RHOQ TMEM43 SPRED1 RTRAF MRPS21 CARMIL1 PRPF40A ASPM RCBTB1 MAPKAP1 UROD CHST2
DIMT1 ZNF226 MOB1A UNC50 ACTL6A UBE2F DYNC1I2 GAS2L3 RBFA ARRDC4 SEPHS1 MRPL57 TMSB10 PRKAR2A UBE2D4 FUT4 INPP4B FIBIN RMI2 IL15RA TTC3 PARP12 MRPS10 KHDRBS1 PXMP4
LOC100505937 GPD2 PROS1 ABHD17C GPATCH4 ANXA7 MRPS18B CRY1 PITRM1 FBL LARS2 HLA-G C9orf40 S1PR2 KDSR TNC ACKR3 PFDN2 EIF4E CDC42SE1 SECTM1 CHD2 FAM20C PSMD7 CD55
VAT1 UBL4A LOC100505497 MT1X BBS10 TRAPPC6B MT1G UNC13B GINS2 PDGFD MAST2 ARFIP1 PSMA5 STX3 PHLPP2 RPL5 CDC42 ADAM12 TOR1B FBXO22 NBPF3 MRPL41 ERI2 CERCAM HMGCR
THBS3 SERINC5 LRRC15 CHSY1 OXR1 SPHK1 TMED2 LONRF1 ZNF668 SCD RMND5B RAP2B NUP43 PRPF31 PDPN MYO10 DENR TRMT11 GAS1 CTH ASAH1 NUDT15 ZFHX4 SELENON FOXN2
PDIA4 IDH3B TMEM230 NEDD8 NDUFS3 COL1A1 UPF3B RRBP1 ANXA4 ACTB EPB41L2 BET1 WDR45 ZNF22 LSM7 ARL4A TTC39C MMP1 LEPR MAPRE1 CHMP2A SNRPB NCAPD2 PMF1 CHCHD10
MRPS14 DZIP3 APOBEC3F MED8 ASPN RPL10 SAMM50 U2AF2 SMIM7 IFI35 MAPK1IP1L PIGF DCTD DCPS VGLL3 PBX3 CPED1 MAD2L1BP GRIK5 SDHAF2 CDKN2A H2BC12L PDCD2 PFDN4 COL5A1
PCMTD2 HYCC2 MAT2A DBNL SLC2A10 CENPF ACVR2A TMEM218 PEX14 RMI1 THBS2 AW025980 ERH PSMD5 217329_X_AT LOC100507620 PMPCA 238656_AT JPT2 ZC3H15 CLTC SERPINB1 HTRA2 NOP2 NDUFAF1
GJC1 KIF13A DLGAP1-AS1 EIF1AY CD59 POLR2G CRELD2 RECQL CAPRIN1 ENDOG PDCD5 ILF3 HAUS3 SLC25A3 SRPRB IER2 MTMR10 POMP 216565_X_AT C1GALT1C1 PANK3 GNB4 JOSD1 YWHAZ FDFT1
AV726646 COG6 MARS1 TIMM8B PTBP1 IKZF4 ANP32E B3GNT9 MRPS9 ACTG1 MDFIC BCS1L AGPAT5 ARHGAP18 SULF2 HNRNPA1P33 GOLPH3 GEN1 SKA2 MAFG CHTOP BCL3 TROAP KITLG STK10
ZBED11 EMP1 MAGED2 ABCA6 MPDU1 ABCA5 BIRC5 STAMBP POGLUT3 ARPC5 VPS28 STRAP SPCS1 LRIG3 LOC100510581 HLA-B CYB5B PSMD3 DCAF6 SLC25A39 ABRACL PDIA5 TIMM13 PLK1 NRM
214801_AT GNPTG FKBP11 POGK EXT2 NUP98 HSPB6 EOLA1 NUP160 IPO9 MAP2K7 LACTB2 SREBF2 GRIA3 HMGB3P1 FN3KRP CHCHD3 CHID1 RCCD1 MACF1 TSPYL5 SUV39H2 TUBB2B CDC42EP2 STMN1
YIF1B DDX21 MRPL47 EVA1A CHAF1B MAN1C1 ARSB NXT1 USP16 PCLAF RSPH10B2 LAMA4 PIP4K2A FIG4 PEPD LDHB LRRC40 HEATR3 TMA7 ASPH GPR68 SH2B3 FLI1 STOM AIMP1
MTPAP MCTS1 SAR1A RFX5 C12orf75 SLK ACO1 NCAPG2 FRMD6 MCUR1 CWC22 RRAGC ISG15 VCF2 NEAT1 TRIM24 PPHLN1 TCAIM OSBPL10 MIR1244-2 ANAPC11 EXOC5 MYBL2 BF507383 RNASEH2A
CCP110 GJA1 DMAC1 CENPW TUBB3 VWA5A NID2 SOD3 ARL2 NAPG KPNA3 PHKB EIF4H MASTL ACP2 BLVRA AUH ARF3 TBX10 ACVRL1 MAGOHB FAIM SEC61A1 CARNMT1 CYP51A1
DUS1L DOCK10 NSD2 SLC39A8 IL6 RPL21 AA489100 KARS1 214110_S_AT RMDN1 IFI16 PHF11 TIMM23 SLC35B4 BATF3 NDUFB6 TUBB2A RAB32 TPM3 KIF18B DAD1 MRPL37 NFU1 BASP1 PTPN13
DIAPH3 MRPL16 SMARCA2 GEMIN6 LRP11 LYPLAL1 FBLN5 PFKM SDHAF3 UBE2H CCDC167 CD63 DMAC2 CCDC12 HPF1 CDH11 CDK10 ZFYVE26 SCML2 C1RL TAP1 ANKHD1-EIF4EBP3 ITGAV H2BC12 SNRPA
SNUPN HNRNPAB WDR7 TMPO SF3B1 TTC27 DCLRE1B ERG28 BAG2 PIM3 SRPRA LOC728554 STAT6 PNRC2 APIP ERLEC1 KLF13 HSBP1 GALNT2 LRRK1 SET IFI27L1 RNF26 SHLD2 NACA
ME3 GTF3C5 BLCAP RDH14 SRBD1 PABPN1 SGCB IMPA1 ATP6V0B COL8A2 MGAT2 TBC1D2B INMT TCEAL7 CIT GGCX MOCOS TUSC1 POLR1H ASCC1 PDLIM1 PPIA TTC13 TCTN3 BABAM2

Gene set: vitamin c homo sapiens gpl570 gds3635 chdir
Study: GDS3635
